Gene set: RXRA knockdown 96h MCF7
Species: Homo sapiens
Database: Enrichr library L1000 Kinase and GPCR Perturbations
Set type: genes differentially expressed after knockdown, knockout, mutation or overexpression of the named gene
Resource: https://clue.io/

Up-regulated or higher (300):
PRO2964, LATS1, DRD3, ATP2B3, NRP2, HOXB8, MTMR8, TNP2, RPL3, TRMT44, MTRF1L, PIWIL2, AFF2, MLXIP, CDY1, SLC25A42, OR7E87P, TECTA, GCM2, WSCD2, PSME4, ZNF549, TSBP1, ZNHIT2, IFNA21,
LINC00588, CNOT4, PKD2L2, PRDM9, SNTB2, HES2, DUSP21, CCAR2, TSGA10, ADCY10, GRM1, MUSK, MIP, TCP11L1, TIAM1, CNGB3, EPN3, ZNF674, RFPL1, ITGB1, ZNF407, TRPC3, SYCE1L, CAPN10, MASP1,
OMP, TCP10L3, CACNA2D1, HOXA6, MAPKAPK5-AS1, SLC4A10, ALLC, LOC57399, MORC1, GRK4, GRIN2B, TACR1, ZNF343, UBOX5, RNF17, TRIM3, PGM5, ZPR1P1, CFTR, SLC5A2, NSUN7, TEF, CYLC1, GOLIM4, DLGAP1,
NDUFAF5, KRTAP4-7, PIK3R4, NEUROD4, RAN, FAM224A, GJA5, RARS2, LPAL2, SENP5, IRGC, SLC25A31, AKAP6, CACNA1B, CRYBA1, THG1L, THPO, SMG7-AS1, TIGD6, INSRR, PDE6C, HR44, KRTAP2-4, SNAPC3, RPL28,
LOC100131298, HNF4G, SOX14, ABCD2, ADGRB3, CAPN6, TP53AIP1, ADRA1A, AMELX, RAPSN, CDKN2A-AS1, CHRND, SEMG1, RPL5, TPT1, LAMB4, BZW2, TSKS, MATN1, KCNB2, CST8, FNDC11, TRIM13, KIF25-AS1, PCDHGA1,
ADRA1B, LOC1720, CNGA3, RPL7, MARK2, ADCY9, CYP2U1, CMA1, ABCC8, MYEF2, SHPK, CACNA1F, AVPR1A, CCN4, CAMK2A, ST8SIA3, VPS53, LOC100507164, ANGPT4, HMGXB3, SBNO1, RPS6, PLSCR2, PAPOLB, RBM34,
RPS6KA6, FAM131B, EMILIN2, PCDHGA11, ADARB2, PIWIL1, SCN8A, FLJ11292, TRPC5, VENTXP1, DOCK5, GSC2, UBE2D4, KIF1A, ASCL3, TRIM23, SCRT1, ADGB, TRIM46, PHF2, HS3ST3B1, MS4A5, PDE11A, ID2B, DOK3,
GRIA3, ELAC1, SPICE1, KIAA0087, USP46, MCF2L2, PDPK1, PURG, ATXN3L, TNFRSF10D, RAB40A, ADGRV1, DCAKD, KRTAP9-9, SLC6A20, PCDHGB6, BTG4, IMPG1, KHDRBS2, KPNA6, KCNH6, CLOCK, NEUROG2, HTR4, ADAM22,
HBB, KNL1, SP3P, SEMG2, MINDY2, GPR6, RPS3A, CDH20, GSN-AS1, FGF8, ACD, GH2, GRID2, PCDHB17P, AZGP1P1, RGS12, ADAM18, UCP1, RNF24, INSL6, TNP1, RBMXL2, COL19A1, MTMR7, ZNF280B,
WNT1, TEX14, CHRNA4, GPR3, KIAA0319, F2RL2, SPATA1, ASCL2, CDK5R2, FOXC2, DLGAP2, KRTAP1-3, OXT, PBOV1, HPSE2, SEZ6L, KRT35, KCNQ4, GNRHR, RPL13, SPACA1, PAK5, SLC25A30, RPL8, RPL12,
SSX5, ZNF81, DNAH17, GSG1, TSSK1B, TNNI3K, AMELY, CASP10, GARNL3, RPL24, CCDC70, CCDC93, SEC14L4, ELOA2, TSSK2, CNR1, ITGA10, DCLK2, NPY2R, ACOXL, TLX2, HCRTR1, LOC100131510, CHRNB4, KIAA0408,
RIMS2, HTR7P1, PDE12, DKKL1, CFAP74, SNTG2, PRDM1, NXPH4, MOS, OPRM1, AFF3, RAB6A, KIR3DX1, KCNH1, CYLC2, MTHFR, DNAH6, TMEM209, FAM182B, HLA-DRB6, ZNF778, VPS50, PPARA, HEXA-AS1, HOXD12

Down-regulated or lower (300):
ABCD4, ACAD10, ACTG1, ACTN3, ADAM20, ADAMTSL4, ADCY7, ADRB3, AFG2B, AGBL2, AKIRIN2-AS1, AKR7A2, ALMS1, ANKMY1, ANXA5, AP4S1, ASIP, ATP1B4, ATP5F1D, AVP, B3GALT5, B4GALT2, BPHL, BRD7P3, BRME1,
C3orf18, C3orf36, CABP5, CAV3, CCDC144A, CCDC82, CCDC9, CDCA4, CENPO, CEP250, CEP43, CHCHD7, CHD8, CHMP4A, CHRNA10, CHRNB3, CINP, COQ6, CRABP2, CRYBB3, CRYGC, CSK, CSNK1G1, DIO3, DLG4,
DMC1, DNAAF5, DNAH2, DRD4, DTX3, E2F8, EBNA1BP2, ELK4, EMX1, EPHB4, ERP29, EXOC6B, FAABTP, FAM153A, FAM86C1P, FASTK, FASTKD2, FHIP2B, FLRT1, FMNL1, FPR2, FRMD4B, FTSJ1, FUS, G3BP1,
GABRR2, GCGR, GIPR, GNAT1, GNAT3, GNL3LP1, GPATCH4, GPD2, GPI, GPR137, GPR21, GPR25, GSTCD, GSTK1, GUCY1A2, H1-6, H2BC11, H2BC13, HCRTR2, HMG20B, HMGB1, HNRNPF, HTR1E, HTR7, HYI,
IFNA10, IFNA16, IFRD2, IFT25, IKZF4, IL17A, IL22, IL25, IL9R, IMPG2, IP6K1, ITGB3, KCNAB3, KCNC2, KIF24, KIFC1, KIR2DS5, KIR3DL3, KLF17P1, KPLCE, KRT18, KRT19P2, KRT85, KRTAP5-9, KXD1,
L3MBTL1, LAMA1, LINC00474, LMF2, LOC100129648, LOC100130331, LOC100287590, LOC100294145, LOC100506571, LOC440792, LOC80054, LPCAT3, LYPLA2P1, MAG, MAGEA8, MAGOH2P, MAP6D1, MAPK11, MAST2, MBOAT7, MCMBP, MGAT3, MIA2, MPI, MRPL52,
MRPS16, MTERF4, MUL1, MYL3, NAGLU, NCAPH2, NCKIPSD, NENF, NF1, NFKBIB, NHLH1, NKX6-1, NPHP4, NPRL2, NPVF, NUDT7, NUP188, OCLM, ONECUT1, OR12D3, OR1F1, OR2B2, OR2S2, OR3A2, OR5I1,
OR7C2, OR7E24, OSGEPL1, PABPC1, PARD6B, PCSK6, PFDN6, PHLDB1, PHTF1, PIN1, PKLR, PLEKHG3, PLK4, PMCH, POLD2, POLR1F, POLR2I, PPFIA3, PPIC, PPP4R2, PRKY, PRO2012, PROP1, PRRC2C, PSD,
QTMAN, QTRT1, RAD51B, RAD54B, RASSF7, RFX3, RGSL1, RHOC, RIPPLY3, RPA3, RPL11, RPL29, RPS16, RRH, RTEL1, SARS2, SCAND2P, SCAP, SCN2B, SCTR, SEC22A, SENP3, SFI1, SGSM3, SIPA1L3,
SIRT5, SIVA1, SIX6, SLC18A3, SLC19A4P, SLC25A17, SLC25A6, SLC35H1, SLC49A3, SLC4A5, SLC52A1, SLC75A1, SLC8A1, SLC9A5, SLC9A7, SMO, SMPD1, SNRPC, SP1, SPIDR, SPTBN4, SRCAP, SREBF2, ST7L, STAP2,
STUB1, SUGP1, SYMPK, TADA2A, TAF6L, TAFAZZIN, TAP2, TAS2R8, TBX1, TBX4, THTPA, TIMM17B, TLE6, TM9SF1, TMEM121, TMEM222, TNFRSF4, TNFSF14, TOMM40, TRAF2, TRAV8-3, TRGV5, TRIM48, TRMT61A, TRPC6,
TUBA8, TUBB7P, TUBG2, TXNRD2, UCP3, USP19, USP22, USP49, VENTX, WDR18, WDR55, WDR62, WNT8B, XIST, YIF1B, ZC4H2, ZFP36L1, ZNF235, ZNF257, ZNF571, ZNF646, ZNF668, ZNF839, ZSCAN26, ZSWIM1
